Organism: Homo sapiens
Source: Enrichr library LINCS L1000 Chem Pert
Set type: genes differentially expressed after treatment with a drug or compound
Resource: https://clue.io/

Up-regulated or higher (7):
- FN1 (fibronectin 1)
- CDK6 (cyclin dependent kinase 6)
- KIAA0753 (KIAA0753)
- ART3 (ADP-ribosyltransferase 3 (inactive))
- ZSCAN2 (zinc finger and SCAN domain containing 2)
- REX1BD (required for excision 1-B domain containing)
- HHLA1 (HHLA1 neighbor of OC90)

Down-regulated or lower (16):
AGL ASPH CDK16 CEP68 CHD7 CLU COL16A1 DCAF8 ENSA EZH2 FOXG1 GM2A HTR3A MIA2 NRG1 PUF60

Gene list: CPC015 MCF7 6H-enalapril maleate-10.0
